# CRCGN008_HEPG2_24H:K17

Organism: Homo sapiens
Source: Harmonizome dataset Carcinogenome Chemical Perturbation Carcinogenicity Signatures
Set type: small molecule perturbation
Association: gene-small molecule perturbation associations by differential expression of gene following small molecule perturbation
Measurement: gene expression by L1000 assay

(2s)-2-amino-4-(2-aminophenyl)-4-oxobutanoic acid 1.26 um perturbation at 24 h in HEPG2 (Carcinogenome)

Increased expression (39):
- PPARG (peroxisome proliferator activated receptor gamma)
- CARMIL1 (capping protein regulator and myosin 1 linker 1)
- UBQLN2 (ubiquilin 2)
- CIAO3 (cytosolic iron-sulfur assembly component 3)
- CBR3 (carbonyl reductase 3)
- PPP1R13B (protein phosphatase 1 regulatory subunit 13B)
- P4HTM (prolyl 4-hydroxylase, transmembrane)
- MAMLD1 (mastermind like domain containing 1)
- GSTZ1 (glutathione S-transferase zeta 1)
- VGLL4 (vestigial like family member 4)
- SLC27A3 (solute carrier family 27 member 3)
- APBB2 (amyloid beta precursor protein binding family B member 2)
- BAD (BCL2 associated agonist of cell death)
- NOL3 (nucleolar protein 3)
- GPER1 (G protein-coupled estrogen receptor 1)
- RRAGA (Ras related GTP binding A)
- CHN1 (chimerin 1)
- CDCA4 (cell division cycle associated 4)
- IKBKE (inhibitor of nuclear factor kappa B kinase subunit epsilon)
- RPA3 (replication protein A3)
- TBP (TATA-box binding protein)
- ADH5 (alcohol dehydrogenase 5 (class III), chi polypeptide)
- CASP8AP2 (caspase 8 associated protein 2)
- GARRE1 (granule associated Rac and RHOG effector 1)
- TRMT112 (tRNA methyltransferase activator subunit 11-2)
- ATAD2 (ATPase family AAA domain containing 2)
- MRPS33 (mitochondrial ribosomal protein S33)
- NSDHL (NAD(P) dependent 3-beta-hydroxysteroid dehydrogenase NSDHL)
- TSPYL4 (TSPY like 4)
- EPCIP (exosomal polycystin 1 interacting protein)
- BAG3 (BAG cochaperone 3)
- NOSIP (nitric oxide synthase interacting protein)
- DOK5 (docking protein 5)
- COX6B1 (cytochrome c oxidase subunit 6B1)
- ACTR8 (actin related protein 8)
- LOC122526780 (uncharacterized LOC122526780)
- NDUFB7 (NADH:ubiquinone oxidoreductase subunit B7)
- ECI1 (enoyl-CoA delta isomerase 1)
- POLR3K (RNA polymerase III subunit K)

Decreased expression (23):
TLCD3A, ST6GALNAC2, CD320, DNTTIP2, CCNB2, PPP2R3C, IARS2, SLC7A5, CCNB1, DDX3Y, SOAT2, SUPV3L1, PSMD2, CHIC2, CASP7, RNF167, SLC9A5, TSKU, ACKR1, GATAD2A, TMEM131, CIC, RNF19B
